CPC012 MCF7 6H-bas 00535043-10.0
Homo sapiens, Enrichr library LINCS L1000 Chem Pert

Set type: genes differentially expressed after treatment with a drug or compound
Resource: https://clue.io/

Up-regulated or higher (26):
- GUCY1B2 (guanylate cyclase 1 soluble subunit beta 2 (pseudogene))
- ZNF821 (zinc finger protein 821)
- ALMS1 (ALMS1 centrosome and basal body associated protein)
- DBP (D-box binding PAR bZIP transcription factor)
- ZNF83 (zinc finger protein 83)
- ADRA2A (adrenoceptor alpha 2A)
- ALG8 (ALG8 alpha-1,3-glucosyltransferase)
- GUCY1B1 (guanylate cyclase 1 soluble subunit beta 1)
- COPZ1 (coat protein complex I subunit zeta 1)
- ADCY9 (adenylate cyclase 9)
- CAPN10 (calpain 10)
- GPER1 (G protein-coupled estrogen receptor 1)
- ARHGAP35 (Rho GTPase activating protein 35)
- CWC25 (CWC25 spliceosome associated protein)
- NOTCH1 (notch receptor 1)
- ARHGAP33 (Rho GTPase activating protein 33)
- CLEC4A (C-type lectin domain family 4 member A)
- HCCS (holocytochrome c synthase)
- HIGD1B (HIG1 hypoxia inducible domain family member 1B)
- ITGA8 (integrin subunit alpha 8)
- ITGA7 (integrin subunit alpha 7)
- CRYZ (crystallin zeta)
- ANKMY1 (ankyrin repeat and MYND domain containing 1)
- INE1 (inactivation escape 1)
- GNAI2 (G protein subunit alpha i2)
- FBXO11 (F-box protein 11)

Down-regulated or lower (15):
FKBP4, EED, CPOX, CDHR1, LINC01565, NIPSNAP2, ICAM3, KLHL21, LPGAT1, DENND1A, BEX4, EGFL6, EID1, ERLIN1, C2
